Organism: Homo sapiens
Source: Enrichr library Microbe Perturbations from GEO
Set type: genes differentially expressed after infection
Resource: http://www.ncbi.nlm.nih.gov/geo/

Up-regulated or higher (286):
BST2, EMP1, LAMP3, TDRD7, BATF2, IFI44, SCO2, FMR1, IFI30, SCARB2, SAMD9L, SLC3A2, PDZK1IP1, IFIH1, OASL, TMBIM1, LSR, GDF15, IL20RB, IFI6, H2AC6, NT5C3A, SPRR2B, CHMP5, MDK,
SERPINB4, CXCL10, ISG15, CLDN7, MUC13, LGALS3BP, H3-3B, CTSL, SPRR1A, SLC38A2, MT1X, HLA-J, CD55, GBP1, ACE2, TRIM22, IGFBP6, SNX6, KRT10, MX2, GPRC5A, IRF7, ARRDC3, IFITM1, SDCBP2,
SLC6A14, KRT6B, NMI, RABAC1, C1orf116, SAMD9, APOL1, LY6E, MT1F, PPA1, TENT5A, DEFB1, RNF149, HLA-F, PTTG1IP, DYNLT1, ASS1, HERC5, ADM, S100A14, SFN, PPIB, OPTN, UGCG, IGFBP3,
TLR3, PARP9, S100A2, DUSP5, MT1HL1, MAFF, COXFA4L3, GMPR, PDP1, DHRS9, MX1, ACTB, HLA-B, ITM2B, STARD4, ACSL1, MYD88, WFDC21P, CEACAM5, SPRR3, DDX60L, TRIB2, HSP90B1, CEACAM1, GABRP,
AQP5, USP18, MYL12A, LGMN, PLAAT2, ID1, CRELD2, H2BC21, RNF114, RAB5IF, SPRR1B, H2BC12, NCOA7, FBXO6, SERPINB1, SLC16A4, TNFSF13B, IFIT3, CLIC1, IFI16, CFHR1, KRT6C, AMOTL2, UBC, PLAAT4,
DDX60, RAB10, PARP12, SECTM1, DUOX2, TSPAN13, TMEM50A, RTP4, GCH1, TOR1B, PLAC8, PDIA6, STAT1, BCL2A1, F3, APOBEC3A, ATP1B1, DUOXA2, H2BC7, PSMB8, IFITM2, UBE2L6, CLCA4, FKBP1B, LMO2,
PMAIP1, KRT17, MUC15, TGM1, CD47, H2AC7, CMPK2, TAP1, TNFRSF12A, PSME1, KLK10, ANXA10, EPSTI1, CDH3, ATF4, CARD16, OAS1, SAT1, IFIT1, MT1H, DNAJB11, CD38, BTN3A2, CTSS, KRT23,
H2BC6, GJB2, SPINK5, S100P, IER3, ARL14, XAF1, PGAM1, H2BC10, SQOR, IFI35, IL1RN, KRT6A, RND3, AVPI1, C6orf62, WARS1, H2BC9, H2BC12L, TRIM5, FGFBP1, GLRX, TNFSF10, KLF6, PLS3,
CEBPB, MT2A, GBP3, ISG20, CSTB, CFB, ZNFX1, IFIT2, TMSB10, HLA-G, TIMP1, IRF1, TLR2, MSMO1, RIGI, PSMA4, IER2, TFPI2, AIM2, LOC100507025, SERPINB2, S100A9, GCNT3, CAPG, IFITM3,
TMEM140, ADAR, DKK1, NFKBIA, H2AC14, NUPR1, TXNIP, HK2, HCP5, PSMA6, PHLDA1, LIPA, H2BC5, IER5, MALL, CD164, PSME2, MT1E, IFI27, KRT24, PCBP1, MANF, PSMB10, CKAP4, H2BC4,
CXCL8, PLSCR1, CXCL11, CASP1, MARCKSL1, IDO1, MXD1, RSAD2, DTX3L, IRF9, S100A16, DDIT3, LAP3, PNPT1, TRIM38, ANXA3, LOC100506979, HLA-A, H2AC19, CXCL17, IFI44L, OAS3, OAS2, SP110, HLA-E,
PSMB9, CCNA1, IMPA1, AGR2, HLA-C, CX3CL1, CNP, GRN, CXCL16, JUNB, CEACAM6

Down-regulated or lower (314):
ABLIM1, ADH1C, ADH7, AGR3, AKAP14, AKR1C3, AKR7A2, ALCAM, ALDH1A1, ALDH2, ALDH3A1, ALDH9A1, APEX1, ARMC3, ARPC1B, ATP5F1B, ATP5IF1, ATP5MG, ATP5MK, ATP5PB, ATP5PF, BASP1, BEX3, BORCS7, BPIFA1,
BPIFB1, C12orf75, C7orf57, CALM1, CALM2, CAPS, CAPSL, CAT, CCDC74A, CCN2, CCT2, CCT3, CD24, CETN2, CFAP126, CFAP20, CFAP263, CFAP276, CFAP300, CFAP95, CHCHD2, CHST9, CIB1, CIMAP3, CIMIP1,
CIMIP2B, COX6C, COX7C, COXFA4, CRIP1, CRNDE, CXCL6, CYB5A, CYP4B1, CYSTM1, DAPL1, DAW1, DBI, DCAF6, DNAI3, DPCD, DSTN, DYDC2, DYNLL1, DYNLRB2, DYNLT2B, EBPL, EEF1A1, EEF1B2, EEF1G,
EEF2, EFHB, EIF3CL, EIF3D, EIF3E, EIF3H, EIF3L, EP300-AS1, EPCAM, ERMP1, FAM174A, FAM216B, FAM229B, FAM81B, FAU, FTH1, FTL, GABARAP, GAPDH, GET1, GON7, GPD1L, GPNMB, GPX4, GSTA1,
GSTP1, H2AZ1, H3P6, HACD3, HMGB1, HMGN3, HNRNPA1, HNRNPA1L2, HOATZ, HSP90AA1, HSP90AB1, HSPA1A, HSPA1B, HSPA8, HSPB1, HSPE1, HSPH1, IARS2, IFI27L2, IFT57, IFTAP, IGFBP7, IK, ITGAV, KRT15,
KRT4, KRT5, KTN1, LAPTM4B, LDHB, LGALS7B, LOC100506582, LOC100506777, LOC101927416, LRP11, LRRC10B, LRRC46, LTA4H, MAGED1, MIF, MNS1, MORF4, MORF4L1, MORN2, MORN5, MRPL3, MRPS24, MSMB, MT-CO3, MT-ND3,
MT-ND4, NACA, NACA4P, NAP1L1, NARS1, NDUFA1, NDUFAB1, NDUFB5, NDUFS5, NDUFS6, NET1, NME5, NPC2, NPM1, NQO1, NSA2, OAT, OAZ1, OST4, PABPC3, PABPC4, PARK7, PFDN5, PFN2, PHB2,
PI3, PIERCE1, PIGR, PNMA1, POLR2I, PRDX1, PRDX5, PROM1, PSENEN, PTGES3, PTMA, QARS, RACK1, ROPN1L, RPL10A, RPL11, RPL12, RPL13, RPL13A, RPL13AP6, RPL14, RPL15, RPL17, RPL18AP3, RPL19,
RPL21, RPL22, RPL23, RPL23A, RPL26, RPL27, RPL29, RPL3, RPL30, RPL31, RPL32, RPL34, RPL36A, RPL39, RPL4, RPL41, RPL5, RPL6, RPL7, RPL7A, RPL8, RPL9, RPLP0, RPLP0P6, RPLP1,
RPS11, RPS13, RPS14P3, RPS16, RPS17, RPS18, RPS2, RPS20, RPS21, RPS23, RPS24, RPS25, RPS29, RPS3, RPS3A, RPS4X, RPS4Y1, RPS5, RPS6, RPS7, RPS8, RPS9, RPSA, RRAD, RSPH1,
RSPH4A, RSPH9, RTRAF, RUVBL1, RUVBL2, SARAF, SAXO2, SCGB1A1, SCGB2A1, SCGB3A1, SCP2, SELENOW, SEM1, SERINC5, SERPINB3, SLC25A3, SLC25A5, SLC25A6, SNRPD2, SNTN, SOD1, SPA17, SPAG6, SPATA18, SPCS1,
SPMIP6, SRI, SRP9, ST13, TALDO1, TBCA, TKT, TMA7, TMEM14A, TMEM14B, TMEM190, TMEM231, TMT1A, TOMM20, TOMM7, TOP2B, TPPP3, TPT1, TRMT112, TSPAN1, TSPAN6, TSTD1, TTC3, TUBA1A, TUBA1B,
TUBA1C, TUBB3, TUBB4B, TXN, UCP2, UFC1, UGDH, UQCRH, UQCRQ, WDR54, YBX1, YWHAQ, ZBBX, ZMYND10

Gene list: H1N1 influenza virus (pandemic strain, KY/180)_human_primary lung bronchial epithelial cells_GDS4855_microbe:122
Study: GDS4855
